Organism: Rattus norvegicus
Source: Enrichr library TG GATES 2020
Set type: genes differentially expressed in rat or human cells and tissues after a compound
Resource: https://toxico.nibiohn.go.jp/english/

Genes (309):
Cenpl, Cdkn2d, Slc35b1, Cdk1, Cyp26b1, Timeless, Sec22b, Anxa2, Pcp4l1, Gas6, Aurkb, Pira2, Klrg1, Pemt, Ccng2, Tfrc, Cdca2, Cks2, Hmgn2, Cdca8, Cotl1, Twnk, Rnf26, Ckb, Dctpp1,
Dolk, Ttc36, Sec61a1, Slc17a4, Atp1b1, Acy3, Gpt, Depdc1, Rngtt, Hdac2, Ccnb1, Igfals, Avpr1a, Ugt2b34l1, Wfdc21, Mnd1, Ect2, Ube2t, St8sia1, Uxs1, Psmb10, Dscc1, METTL7A1, Mat1a, Aurka,
Fmo5, MCHM2, Pcna, Tubb6, Srpra, Csrp2, Bub1b, Selenoi, Hsdl2, Hltf, Cyp2t1, Rpa2, Mest, Rangap1, Abcc2, Rcn2, Hacl1, Myh10, Ttk, Tprn, Psip1, Sapcd2, Nxt2, Shcbp1, Ddx39b,
Sectm1b, Fam3c, Mcm6, Asf1b, H2az1, Serpina6, Slc1a2, Ccl6, C18h18orf54, Cep15, Rarres1, Cavin3, Med4, St6galnac4, Rdh5, Cyp4f6, H6pd, Elovl2, Ostn, Gbp2, Fstl1, Iqgap3, Spa17, Acsm5, Gnai2,
Adra1b, Sgpl1, Kif23, Gbp7, Top2a, Fabp5, Ifitm3, G0s2, Fads2, Smoc1, Tubb4b, Fam111a, Cmtm6, Cryl1, Spc25, Pla2g4a, Rfc4, Fads1, Apol9a, Cdca5l1, Psmb8, Nrep, Ssr1, Neu2, Tmem263,
Smc2, Prc1, Adh4, Cenpf, Myo1b, Wtap, Tagln2, Ptgr1, Arl6ip1, Atad2, Fkbp11, Ptprf, Plk1, Pclaf, RT1-S3, Glyatl2, Ccdc80, Mmgt1, Hpf1, Esm1, Paqr9, Slc25a10, Sack1d, Tk1, Ddhd1,
Ncapd2, Akr1d1, Ctps2, Mcm7, Arl6, Aifm2, Ccnd1, Serf1, Kif22, Aif1, H2ax, Mki67, Ablim1, Gpd1l, Trim59, Sox4, Hao1, Stat1, Cmss1, Ly6e, Ifi27l2a, Emp1, GM4961, Osgin1, Ldhd,
Awat1, Slc25a45, Rrm1, Mlec, Uhrf1, Cenpk, Chpt1, Cdkn3, Kif18b, Hao2, Tcf19, Slc46a1, Aig1, Cd5l, Tacc3, Gulo, Shmt1, Lrat, Cdc20, Vim, Hat1, Exosc3, Arhgap11a, Dut, Kif11,
Abhd2, Ccnb2, Rnf141, Lclat1, IGF1SL2, Serpina3m, Sdc1, Adamts9, Eri2, Xiap, Scn1b, Crym, Trib3, Mx1, Kif20b, Gars1, Psma7, Akip1, Pycr2, DYNLT1A, Racgap1, Orm1, Uggt1, Spc24, Ska1,
PRSS43, Pklr, Fabp7, Hace1, Ndc1, Crem, Pdp2, Rig1, Dnajc9, Cd38, Cyp1a2, Mcm4, Lmnb1, Foxn2, Rpa3, Kifc1, Sf3a1, Cidec, Dcn, Lif, Ccna2, Tmed3, Tubb5, Ackr4, Elovl5,
Zfp36l1, Sez6, Knstrn, Hnrnpa1, Smc4, Ncaph, Zfp367, Cdca3, Tnfsf13, Nfya, Nusap1, Stac3, LOC100910973, Hsd17b7, Dpy19l3, Dlgap5, Ces1d, Birc5, Enpp2, Hmmr, Ier5, Bub1, Barhl1, Slc13a5, Rbl1,
Dtymk, Sds, Prodh1, Kif20a, Jpt1, Stt3a, Prmt2ip, Pbk, E2f8, Papss1, Nrbp2, Ankh, Maged1, Mapre1, Pdia5, Cibar1, Vrk1, Csrp1, Ube2c, Epb41l1, Spink1, Manf, Phgdh, Tspan12, Nans,
LOC100909782, Acsm3, ELOBL, Cenpw, Apol7a, Dyrk2, Sec11c, Aspm, Tnfrsf9

Set: 24hr haloperidol
